CPC014 HT29 6H-BRD-K05104363-10.0
Homo sapiens, Enrichr library LINCS L1000 Chem Pert

Set type: genes differentially expressed after treatment with a drug or compound
Resource: https://clue.io/

Up-regulated or higher (61):
- ACOX1 (acyl-CoA oxidase 1)
- ADH5 (alcohol dehydrogenase 5 (class III), chi polypeptide)
- ALDH2 (aldehyde dehydrogenase 2 family member)
- ALDH3B1 (aldehyde dehydrogenase 3 family member B1)
- ANK1 (ankyrin 1)
- APLNR (apelin receptor)
- ATXN2L (ataxin 2 like)
- BBIP1 (BBSome interacting protein 1)
- BIN3 (bridging integrator 3)
- BTF3P11 (basic transcription factor 3 pseudogene 11)
- CAPN10 (calpain 10)
- CCKAR (cholecystokinin A receptor)
- COCH (cochlin)
- CRBN (cereblon)
- CRH (corticotropin releasing hormone)
- CYP1A2 (cytochrome P450 family 1 subfamily A member 2)
- DCAF11 (DDB1 and CUL4 associated factor 11)
- DRD1 (dopamine receptor D1)
- DST (dystonin)
- DTL (denticleless E3 ubiquitin protein ligase adapter)
- DYNC1LI2 (dynein cytoplasmic 1 light intermediate chain 2)
- DYRK2 (dual specificity tyrosine phosphorylation regulated kinase 2)
- EBP (EBP cholestenol delta-isomerase)
- ECPAS (Ecm29 proteasome adaptor and scaffold)
- EDA2R (ectodysplasin A2 receptor)
- EHD2 (EH domain containing 2)
- ELK1 (ETS transcription factor ELK1)
- EPS15 (epidermal growth factor receptor pathway substrate 15)
- ETF1 (eukaryotic translation termination factor 1)
- FLJ42627 (uncharacterized LOC645644)
- FZD9 (frizzled class receptor 9)
- GFPT1 (glutamine--fructose-6-phosphate transaminase 1)
- HOXB8 (homeobox B8)
- HSPA1L (heat shock protein family A (Hsp70) member 1 like)
- ICAM3 (intercellular adhesion molecule 3)
- IDUA (alpha-L-iduronidase)
- IFI44L (interferon induced protein 44 like)
- IGHM (immunoglobulin heavy constant mu)
- IL17RC (interleukin 17 receptor C)
- LARP1 (La ribonucleoprotein 1, translational regulator)
- NALF2 (NALCN channel auxiliary factor 2)
- NPAS1 (neuronal PAS domain protein 1)
- NPHP4 (nephrocystin 4)
- NR1H2 (nuclear receptor subfamily 1 group H member 2)
- NRG1 (neuregulin 1)
- OXA1L (OXA1L mitochondrial inner membrane insertase)
- PKLR (pyruvate kinase L/R)
- PLXDC1 (plexin domain containing 1)
- PLXNA1 (plexin A1)
- PTK2B (protein tyrosine kinase 2 beta)
- RFPL2 (ret finger protein like 2)
- RGS5 (regulator of G protein signaling 5)
- RPL18 (ribosomal protein L18)
- SKIC2 (SKI2 subunit of superkiller complex)
- SLC3A2 (solute carrier family 3 member 2)
- SSTR3 (somatostatin receptor 3)
- TADA3 (transcriptional adaptor 3)
- TCP10L3 (t-complex 10 like 3 (pseudogene))
- TG (thyroglobulin)
- TRAM2 (translocation associated membrane protein 2)
- TRIM13 (tripartite motif containing 13)

Down-regulated or lower (128):
- ABCF1 (ATP binding cassette subfamily F member 1)
- ABHD2 (abhydrolase domain containing 2, acylglycerol lipase)
- ABLIM1 (actin binding LIM protein 1)
- ACSBG1 (acyl-CoA synthetase bubblegum family member 1)
- AGFG1 (ArfGAP with FG repeats 1)
- AIP (AHR interacting HSP90 co-chaperone)
- AKR1C1 (aldo-keto reductase family 1 member C1)
- ALX3 (ALX homeobox 3)
- AMACR (alpha-methylacyl-CoA racemase)
- ANXA11 (annexin A11)
- APBB2 (amyloid beta precursor protein binding family B member 2)
- APEH (acylaminoacyl-peptide hydrolase)
- APOC2 (apolipoprotein C2)
- ARF1 (ARF GTPase 1)
- ARHGAP25 (Rho GTPase activating protein 25)
- ARHGAP35 (Rho GTPase activating protein 35)
- ARL6IP1 (ARL6 interacting reticulophagy regulator 1)
- ARPP19 (cAMP regulated phosphoprotein 19)
- ASIC2 (acid sensing ion channel subunit 2)
- ASMT (acetylserotonin O-methyltransferase)
- ATP2C1 (ATPase secretory pathway Ca2+ transporting 1)
- ATP5F1C (ATP synthase F1 subunit gamma)
- ATP5F1D (ATP synthase F1 subunit delta)
- ATXN7L1 (ataxin 7 like 1)
- AURKA (aurora kinase A)
- BAHCC1 (BAH domain and coiled-coil containing 1)
- BCLAF1 (BCL2 associated transcription factor 1)
- BHLHE40 (basic helix-loop-helix family member e40)
- BMP15 (bone morphogenetic protein 15)
- C2 (complement C2)
- CA4 (carbonic anhydrase 4)
- CABIN1 (calcineurin binding protein 1)
- CALML5 (calmodulin like 5)
- CARMIL1 (capping protein regulator and myosin 1 linker 1)
- CASP3 (caspase 3)
- CCL18 (C-C motif chemokine ligand 18)
- CCL5 (C-C motif chemokine ligand 5)
- CCN2 (cellular communication network factor 2)
- CCPG1 (cell cycle progression 1)
- CCR9 (C-C motif chemokine receptor 9)
- CCT8 (chaperonin containing TCP1 subunit 8)
- CDC14B (cell division cycle 14B)
- CDC40 (cell division cycle 40)
- CEP57 (centrosomal protein 57)
- CHMP1B (charged multivesicular body protein 1B)
- CHMP6 (charged multivesicular body protein 6)
- CLDN7 (claudin 7)
- CLPTM1 (CLPTM1 regulator of GABA type A receptor forward trafficking)
- COBLL1 (cordon-bleu WH2 repeat protein like 1)
- CROCC (ciliary rootlet coiled-coil, rootletin)
- CSRP2 (cysteine and glycine rich protein 2)
- CTTN (cortactin)
- DDIT4 (DNA damage inducible transcript 4)
- DEPDC5 (DEP domain containing 5, GATOR1 subcomplex subunit)
- DHRS9 (dehydrogenase/reductase 9)
- DLGAP1 (DLG associated protein 1)
- DNAJB4 (DnaJ heat shock protein family (Hsp40) member B4)
- DOC2B (double C2 domain beta)
- DPF2 (double PHD fingers 2)
- DPP6 (dipeptidyl peptidase like 6)
- DR1 (down-regulator of transcription 1)
- EDA (ectodysplasin A)
- EED (embryonic ectoderm development)
- EHMT1 (euchromatic histone lysine methyltransferase 1)
- EIF4E2 (eukaryotic translation initiation factor 4E family member 2)
- EN1 (engrailed homeobox 1)
- EPO (erythropoietin)
- EXTL3 (exostosin like glycosyltransferase 3)
- FAM149B1 (family with sequence similarity 149 member B1)
- FAM153A (family with sequence similarity 153 member A)
- FERMT2 (FERM domain containing kindlin 2)
- FKBP1A (FKBP prolyl isomerase 1A)
- FKBP4 (FKBP prolyl isomerase 4)
- FOLR1 (folate receptor alpha)
- FOXA2 (forkhead box A2)
- FOXO1 (forkhead box O1)
- FTCD (formimidoyltransferase cyclodeaminase)
- G3BP1 (G3BP stress granule assembly factor 1)
- GABRE (gamma-aminobutyric acid type A receptor subunit epsilon)
- GART (phosphoribosylglycinamide formyltransferase, phosphoribosylglycinamide synthetase, phosphoribosylaminoimidazole synthetase)
- GFPT2 (glutamine--fructose-6-phosphate transaminase 2)
- GLP2R (glucagon like peptide 2 receptor)
- GNA11 (G protein subunit alpha 11)
- GOLPH3 (golgi phosphoprotein 3)
- GRM2 (glutamate metabotropic receptor 2)
- GRN (granulin precursor)
- GTF2E2 (general transcription factor IIE subunit 2)
- GTSE1 (G2 and S-phase expressed 1)
- GYG2 (glycogenin 2)
- HCN2 (hyperpolarization activated cyclic nucleotide gated potassium and sodium channel 2)
- HDAC6 (histone deacetylase 6)
- HGFAC (HGF activator)
- HLA-DMA (major histocompatibility complex, class II, DM alpha)
- HLA-DRA (major histocompatibility complex, class II, DR alpha)
- HSPA1A (heat shock protein family A (Hsp70) member 1A)
- IGFBP6 (insulin like growth factor binding protein 6)
- IL4R (interleukin 4 receptor)
- JPT2 (Jupiter microtubule associated homolog 2)
- KPNA6 (karyopherin subunit alpha 6)
- LINC00652 (long independently transcribed non-coding RNA 652)
- LINC01565 (long independently transcribed non-coding RNA 1565)
- LPGAT1 (lysophosphatidylglycerol acyltransferase 1)
- MAP1LC3B (microtubule associated protein 1 light chain 3 beta)
- MRPL19 (mitochondrial ribosomal protein L19)
- NALF1 (NALCN channel auxiliary factor 1)
- NIPSNAP1 (nipsnap homolog 1)
- NOS3 (nitric oxide synthase 3)
- NRAS (NRAS proto-oncogene, GTPase)
- NUP133 (nucleoporin 133)
- POLR1HASP (POLR1H antisense, pseudogene)
- RFX5 (regulatory factor X5)
- RXYLT1 (ribitol xylosyltransferase 1)
- SERPINA6 (serpin family A member 6)
- SH3BP5 (SH3 domain binding protein 5)
- SMNDC1 (survival motor neuron domain containing 1)
- STK38 (serine/threonine kinase 38)
- TCERG1 (transcription elongation regulator 1)
- TNIP1 (TNFAIP3 interacting protein 1)
- URI1 (URI1 prefoldin like chaperone)
- UTP25 (UTP25 small subunit processome component)
- VIPAS39 (VPS33B interacting protein, apical-basolateral polarity regulator, spe-39 homolog)
- ZNF839 (zinc finger protein 839)
- ZNF84 (zinc finger protein 84)
- ZNF93 (zinc finger protein 93)
- ZNHIT1 (zinc finger HIT-type containing 1)
- ZP2 (zona pellucida glycoprotein 2)
- ZPBP (zona pellucida binding protein)
- ZRSR2 (zinc finger CCCH-type, RNA binding motif and serine/arginine rich 2)
